Set: Up-regulated Genes In The Heart Of Dox Treated FRDAkd Mice After 4 Wk Rescue Vs WT Mice GSE98790
Species: Homo sapiens
Database: Enrichr library HDSigDB Human 2021
Study: GSE98790
Set type: gene signatures collected for Huntington's disease research
Resource: https://www.hdinhd.org/

Genes (14):
- ANGPTL2 (angiopoietin like 2)
- ARL6 (ARF like GTPase 6)
- CD300LD (CD300 molecule like family member d)
- CD300LF (CD300 molecule like family member f)
- CLEC4D (C-type lectin domain family 4 member D)
- CLEC6A (C-type lectin domain containing 6A)
- COX6A1 (cytochrome c oxidase subunit 6A1)
- LGMN (legumain)
- NME5 (NME/NM23 family member 5)
- POFUT1 (protein O-fucosyltransferase 1)
- SLC11A1 (solute carrier family 11 member 1)
- SLC40A1 (solute carrier family 40 member 1)
- TIMMDC1 (translocase of inner mitochondrial membrane domain containing 1)
- TREM2 (triggering receptor expressed on myeloid cells 2)
